Organism: Mus musculus
Source: KnockTF
Method: differential expression after knockdown or knockout of a transcription factor or cofactor; direction is not given

Most changed genes, in the source's order (200):
Ltf, Wfdc15b, Spink5, Cldn8, Cd52, Bglap3, S100a9, Rab44, Ccr1, Pspn, Krt7, Defb1, S100a8, Prom2, Ssxb14, Ces1e, Tacstd2, Hoxb8, Shh, 9630028B13Rik, 1110032F04Rik, Pcdhb6, Gm12191, Irx1, Ly6c2,
Retnla, Baat, Ca3, Kcnc4, Hoxa2, Hoxa5, Lad1, 9930111J21Rik1, Ifi44l, Rpl34-ps1, Leap2, Gpr18, Gpx3, Tlr12, Pde6b, Foxa2, Cyp2d9, Ccl2, Sack1b, Vmn1r90, Cd209a, Mmp13, Gpr174, Sh2d1b1, Ctla2b,
Ca1, Cxcl13, Tmem54, Gm14308, Fabp4, Rdh16, Upp1, Sncg, Cyp2g1, Snord35a, Cd226, Snora30, Sowahb, Hsd3b2, Cyp4a12b, Cma1, Htr7, Tmem125, Inhbe, Clec9a, Meox2, Pcdhb16, Pnpla3, Cpn2, Ifitm10,
Krt19, Krt18, Hp, Gfap, Ffar2, A730036I17Rik, 5730420D15Rik, Gm5431, B430010I23Rik, Cd79a, Cidec, Gm16998, Mboat1, Ifitm6, Spib, Gm5464, Cbs, Snord71, Otc, Pde6c, Lurap1l, Il17c, Aqp4, Bcl2a1b, Gm10714,
Phf19, Trpv6, Cyp1a1, St14, Lime1, Mir1932, Ehf, Sox15, Wfdc18, Ankrd34a, C5ar2, Tubb4a, 4930412C18Rik, Gstp2, Sebox, Fkbp1b, Sbspon, Olfm4, Mir1934, Slamf6, Pax8, D630023F18Rik, Tmem26, Lpl, Olig2,
Rab25, Snord23, Inmt, Ly6g6e, Snora62, Gpnmb, Gvin1, Nlrp1a, 6330409D20Rik, Bambi-ps1, Or2b7, Akr1c20, Scarna6, Tmem72, 1500015L24Rik, Or2v1, Gpr12, G6pc1, Gm16793, Hoxb6, Gm14405, Tmem171, Gcgr, Gys2, Ildr1,
A230072E10Rik, Rgs1, C130046K22Rik, Slfn1, Cyp4a14, Apol7e, BC064078, Mir5100, Mir23b, Ncam2, A930019D19Rik, Adamts13, Msx1, Ces1f, Cd3g, Tmprss4, Cxcr6, Dlk2, Adrb3, F2rl2, Hba-a1, Adra1a, Hba-a2, Medag, Abcb1b,
Ptgs1, Mid1, Mir103-2, Crygn, C4bp, Prlh, Nlrp6, Xcl1, Mir467f, Cd80, Gdf10, AY074887, Cfhr2, Atp13a5, Smim18, Apol9a, Mir466i, Mbl2, Mir199a-1, B3galt2, Ramp1, Hsd17b13, Ms4a4c, Ptger2, Retnlg

Perturbed factor: Pcgf6 (DataSet_11_282)
